Gene list: TRAM1
Species: Homo sapiens
Database: Harmonizome dataset CM4AI KOLF21J CRISPRi Gene Perturbation Atlas
Description: translocation associated membrane protein 1. This gene encodes a multi-pass membrane protein that is part of the mammalian endoplasmic reticulum. The encoded protein influences glycosylation and facilitates the translocation of secretory proteins across the endoplasmic reticulum membrane by regulating which domains of the nascent polypeptide chain are visible to the cytosol during a translocational pause. [provided by RefSeq, Oct 2009] (NCBI Entrez Gene Database, 23471)
Set type: gene perturbation
Association: gene-gene perturbation associations by differential expression of gene A following perturbation of gene B
Measurement: gene expression by RNA-seq

Increased expression (207):
CCR6, EDDM3A, CRYBA1, ITGB7, DRP2, NRROS, TGM4, RSPO3, TACR2, HES7, WFDC6, OR11A1, C8orf48, IRAG2, NPR3, KLK11, SPON2, RIIAD1, ANGPTL8, GALR3, FETUB, GJB3, GSTM5, DSG3, SPP2,
STEAP4, CASP1, C1QTNF9, ZNF467, TEX13B, PPBP, SPINK4, ACOT12, OLIG3, LCN10, OR2AJ1, TAS2R13, SLC28A3, UMODL1, MS4A15, LRRC63, SFTPB, RFPL3, BFSP2, UNC45B, SLC39A1, GIMAP8, C19orf67, DIRAS3, SLC26A4,
COLEC10, FGD2, WNT16, MYEOV, SRPK3, SRGN, FFAR1, OR10H5, ERVW-1, H3-5, BNIP5, PCARE, GSTT4, EZHIP, LHFPL7, REELD1, SPEGNB, C3orf85, CSNK2A2IP, OR52E6, UGT2B7, DYNLRB2, CEMP1, GPR75, CFHR3,
GUCA1C, SLC22A10, FRMD7, MAG, TLR4, MIP, CFAP45, BARHL1, RGS21, C9, FGFBP1, NPIPB8, KL, GATA3, LRTM3, CCDC170, SLC7A9, KLF2, LCN1, OR9A2, NOG, KCNK3, ITGAM, ENDOU, PCDHGB5,
KRT17, PDCD1, TMEM132D, OR13A1, C9orf57, ACKR2, SLITRK1, BPIFB1, PKDREJ, GJC2, SLC18A3, PPP1R27, KCNA2, OSR1, NYX, NT5C1A, DLX2, AMN, CFAP61, IL9R, FBXO40, NGB, P2RX2, MAB21L2, TAF7L,
FUT6, MMP1, CDCP2, TEX35, AMIGO3, OR5A1, ANKRD30B, CYP4B1, GPD1, ICAM2, NLRP5, DNAH8, CGA, PRAP1, EMCN, GPR179, GALNT15, WFDC10A, KIAA1755, GRAPL, C10orf90, ZNF70, SLC12A5, APEX2, PHF11,
MOCS3, MARCHF8, KCNMB2, PVALB, FBXO33, PRKRIP1, GTF2IRD2, INTS9, MYO16, FBXO8, VPS33B, CHST1, TMPRSS11E, PCDHB2, ACBD5, WASHC2C, CSTF3, DZIP1, PTPRE, KCNF1, SPMIP3, SERPINI2, CASD1, RBP7, SLC25A27,
FAM91A1, SEMA3F, PLAAT4, ATP6V1G2, GSTO2, ZSWIM5, PIGU, WDR33, MFSD8, LRRC9, CACNA1B, LEF1, NCOA7, NFATC1, CUL7, FNIP1, TMEM163, HLA-E, C19orf12, BAHCC1, SLC2A12, PTAR1, SLC15A1, DDX56, H2BC5,
TFAP2E, PEX26, APELA, DCLRE1B, SRP54, DHRS7B, GGNBP2

Decreased expression (107):
- TRAM1 (translocation associated membrane protein 1)
- IRAK1 (interleukin 1 receptor associated kinase 1)
- OXTR (oxytocin receptor)
- MEIKIN (meiotic kinetochore factor)
- GJA9 (gap junction protein alpha 9)
- MYOT (myotilin)
- NEK2 (NIMA related kinase 2)
- TCEAL8 (transcription elongation factor A like 8)
- OR2H2 (olfactory receptor family 2 subfamily H member 2)
- RHEB (Ras homolog, mTORC1 binding)
- MMP3 (matrix metallopeptidase 3)
- GALNT18 (polypeptide N-acetylgalactosaminyltransferase 18)
- COL20A1 (collagen type XX alpha 1 chain)
- ABCD1 (ATP binding cassette subfamily D member 1)
- IFIT5 (interferon induced protein with tetratricopeptide repeats 5)
- SANBR (SANT and BTB domain regulator of CSR)
- FAM178B (family with sequence similarity 178 member B)
- MTREX (Mtr4 exosome RNA helicase)
- ARMC9 (armadillo repeat containing 9)
- COL9A1 (collagen type IX alpha 1 chain)
- AMOTL1 (angiomotin like 1)
- RPL26 (ribosomal protein L26)
- THUMPD2 (THUMP domain 2 tRNA and snRNA guanosine methyltransferase)
- TBC1D26 (TBC1 domain family member 26)
- PCP4L1 (Purkinje cell protein 4 like 1)
- TTC36 (tetratricopeptide repeat domain 36)
- SCG2 (secretogranin II)
- CLEC19A (C-type lectin domain containing 19A)
- SPHK1 (sphingosine kinase 1)
- METTL6 (methyltransferase 6, tRNA N3-cytidine)
- SLC37A2 (solute carrier family 37 member 2)
- MSX2 (msh homeobox 2)
- LRG1 (leucine rich alpha-2-glycoprotein 1)
- THRSP (thyroid hormone responsive)
- CIITA (class II major histocompatibility complex transactivator)
- TICAM1 (TIR domain containing adaptor molecule 1)
- LRRC36 (leucine rich repeat containing 36)
- RPA4 (replication protein A4)
- CPLANE2 (ciliogenesis and planar polarity effector complex subunit 2)
- ALX4 (ALX homeobox 4)
- CLDN16 (claudin 16)
- ALOXE3 (arachidonate epidermal lipoxygenase 3)
- YPEL4 (yippee like 4)
- HBA1 (hemoglobin subunit alpha 1)
- ETV3L (ETS variant transcription factor 3 like)
- OR52E5 (olfactory receptor family 52 subfamily E member 5)
- MYPN (myopalladin)
- CMPK2 (cytidine/uridine monophosphate kinase 2)
- STEEP1 (STING1 ER exit protein 1)
- PMP22 (peripheral myelin protein 22)
- XIRP2 (xin actin binding repeat containing 2)
- ATG9B (autophagy related 9B)
- PSD4 (pleckstrin and Sec7 domain containing 4)
- POU2F2 (POU class 2 homeobox 2)
- ADAM17 (ADAM metallopeptidase domain 17)
- MSANTD3 (Myb/SANT DNA binding domain containing 3)
- HYPK (huntingtin interacting protein K)
- TMEM170A (transmembrane protein 170A)
- LRRFIP2 (LRR binding FLII interacting protein 2)
- KRT18 (keratin 18)
- NAP1L5 (nucleosome assembly protein 1 like 5)
- LUZP2 (leucine zipper protein 2)
- BEGAIN (brain enriched guanylate kinase associated)
- BDH2 (3-hydroxybutyrate dehydrogenase 2)
- H2BC11 (H2B clustered histone 11)
- PCGF5 (polycomb group ring finger 5)
- RGS5 (regulator of G protein signaling 5)
- IK (IK cytokine)
- DOC2A (double C2 domain alpha)
- MPG (N-methylpurine DNA glycosylase)
- COMMD1 (copper metabolism domain containing 1)
- DUT (deoxyuridine triphosphatase)
- MAGEA4 (MAGE family member A4)
- KYNU (kynureninase)
- C10orf88 (chromosome 10 open reading frame 88)
- IQCE (IQ motif containing E)
- NUFIP1 (nuclear FMR1 interacting protein 1)
- LIMA1 (LIM domain and actin binding 1)
- SHF (Src homology 2 domain containing F)
- PDCD4 (programmed cell death 4)
- PLAUR (plasminogen activator, urokinase receptor)
- PSMF1 (proteasome inhibitor subunit 1)
- DNAJC19 (DnaJ heat shock protein family (Hsp40) member C19)
- TMEM272 (transmembrane protein 272)
- RAD9A (RAD9 checkpoint clamp component A)
- TCTN1 (tectonic family member 1)
- ERF (ETS2 repressor factor)
- RPL22L1 (ribosomal protein L22 like 1)
- SELENOH (selenoprotein H)
- KCTD16 (potassium channel tetramerization domain containing 16)
- LIMD1 (LIM domain containing 1)
- CHKB (choline kinase beta)
- GLMP (glycosylated lysosomal membrane protein)
- NUDT8 (nudix hydrolase 8)
- JPH3 (junctophilin 3)
- ANKRD13A (ankyrin repeat domain 13A)
- MPZ (myelin protein zero)
- C1orf202 (chromosome 1 open reading frame 202)
- CFAP119 (cilia and flagella associated protein 119)
- EPHX1 (epoxide hydrolase 1)
- TMED6 (transmembrane p24 trafficking protein 6)
- MYCBP (MYC binding protein)
- SLC33A2 (solute carrier family 33 member 2)
- POLR2E (RNA polymerase II, I and III subunit E)
- TEAD1 (TEA domain transcription factor 1)
- HERC2 (HECT and RLD domain containing E3 ubiquitin protein ligase 2)
- POLR3E (RNA polymerase III subunit E)
